Altretamine_A-172
Homo sapiens, Harmonizome dataset Tahoe Therapeutics Tahoe 100M Perturbation Atlas

Altretamine perturbation in A-172 cell line (Tahoe Therapeutics)

Set type: drug perturbation
Association: gene-drug perturbation associations by differential expression of gene following drug perturbation
Measurement: gene expression by RNA-seq

Increased expression (100):
DCBLD2, TRIO, ABCA1, CDH13, NAV1, COL5A1, DST, CACNA2D3, ADAMTS6, PLOD2, KCNQ5, EGFR, MYOF, RUNX1, SEMA5A, SPARC, GBE1, SPTBN1, ATP13A3, MACF1, SLC39A11, PLAT, LAMC1, SP3, COL8A1,
HIVEP3, PDE4D, UAP1, ADAM9, THBS2, USP34, TFPI, NAV2, AKT3, PBX3, YWHAQ, GLS2, AUTS2, RAD51B, PODXL, USP9X, MYH9, ANO6, ANKRD36C, CDC42BPA, DIP2C, ASPH, PALM2AKAP2, YEATS2, HNRNPA2B1,
MSN, RAI14, AFDN, NCOR2, SAMD9, IMMP2L, SEPTIN9, ANKRD36, ITPRID2, FN1, EFNA5, SDK1, KLF7, NCKAP1, DIRAS3, VPS13C, MMP12, TPM1, MBNL1, ABI3BP, KDM6A, PRELID2, UTY, ELL2, TENM3,
PTK2, PSD3, RNF213, MTCL1, SLC8A1, SUCNR1, AHNAK2, IL1RAPL1, HUWE1, ABCC4, SPATS2L, DCLK2, LDLRAD4, DSPP, TNS3, NBAS, VEGFC, RNF145, KCNMA1, E2F7, IGFN1, WDFY2, FRMD4A, ZEB1, HIVEP2

Decreased expression (100):
TMSB10 GAPDH VIM HSPA5 MT2A PTMA LMNA CSTB S100A10 NDRG1 HLA-B HSP90B1 MARCKS SQSTM1 AKAP12 S100A6 B2M EIF1 LOC112694756 IFITM3 FTL UBC LOX FTH1 CD99
STC1 SCD TPT1 HLA-E GNAS RPL28 CANX RPS8 LGALS1 RPL23 RPS19 TAGLN2 SLC25A37 RPL12 HSPB1 RPL34 IFITM1 CALM1 ANXA2 RPL19 RPLP1 P4HA2 ARL6IP1 GOLGA4 NAP1L1
IRF2BP2 LDHA RPS3 RPS6 RPL35A ADM RPL37A HLA-C VDAC1 ERO1A GARS1 PRRC2C ACTG1 RPL36 AHNAK PFN1 IQGAP1 TMSB4X RPL26 SEC61G S100A4 MT1X RPLP2 CAVIN1 LRRFIP1
RPS27A NUCKS1 ARID4B HDLBP HLA-A NUFIP2 CALR RPL35 RPS5 RACK1 BSG GNAI2 MDM2 RPL32 S100A11 JUN SLC38A1 H3-3B S100A9 RAB1A INSIG1 LMAN1 RRBP1 MYADM RPS24
